Organism: Homo sapiens
Source: Harmonizome dataset LINCS L1000 CMAP Signatures of Differentially Expressed Genes for Small Molecules
Set type: small molecule perturbation
Association: gene-small molecule associations by differential expression of gene following small molecule perturbation
Measurement: gene expression by L1000 assay

Increased expression (177):
1060P11.3, ACLY, ACSL3, AKAP12, ALDOC, ARG2, ARHGEF2, ARL4C, ATF3, AZIN1, BAMBI, BHLHE40, BIRC3, BMP2, BTG1, BTG3, C6orf62, CA9, CADM1, CALCA, CAPG, CAPN1, CASP10, CASP7, CCL20,
CCL5, CD24, CD55, CD9, CDK19, CDKN1A, CDKN1C, CEACAM5, CEACAM6, CEACAM7, COBL, COL5A1, CPB1, CPE, CRABP1, CSTA, CTSS, CXCL2, CXCL3, CXCL8, CYP1B1, CYP51A1, DDB2, DDIT3, DLK1,
DMBT1, DMXL2, DNAJB2, DNAJC6, DRAM1, DUSP14, DUSP5, DYRK3, EBP, EGLN3, EIF5, ENC1, ENO2, ENPP2, ERO1A, FAS, FDXR, FOLR1, FTH1, GADD45A, GALNT12, GDF15, GP2, GPER1, GPNMB,
GPRC5A, H1-2, H2AC6, H2BC21, H2BC5, HBEGF, HERPUD1, HILPDA, HK2, HMGCS1, HMOX1, HSPA6, HSPB8, IER3, IER5, IGFBP3, IGHD, IGHM, IL6ST, JAG1, JAM2, JUN, JUNB, KDM6A, KLF10,
KLF4, LIF, LST1, MAFF, MOXD1, MUC1, MXI1, NCAM1, NCF2, NDRG1, NFKBIA, NLRP2, NPC1, NREP, NRN1, OLFML2A, P4HA1, P4HA2, PADI2, PBX3, PDP1, PEG3, PER2, PER3, PGK1,
PHLDA2, PIEZO2, PLAT, PLK2, PMAIP1, PNP, PPP1R15A, PTGER4, PTGS2, RALA, RAP1GAP, RELB, RIOK3, RNMT, RPS27L, RRAGD, RSRC2, RUNX1, RYBP, SAT1, SCNN1A, SEMA3C, SERINC5, SERPINA1, SERTAD2,
SESN1, SFRP4, SLC2A3, SLC39A14, SLC39A8, SOX9, SPAG4, SQLE, SQSTM1, STC1, STXBP1, TBX3, TENT5A, TGFA, TNFAIP3, TNFRSF10B, TOP1, TPD52, TRIM29, TSPAN7, TXNIP, TXNL4B, TYMS, VEGFA, WIF1,
WSB1, XIST

Decreased expression (91):
ABCB1, ACACB, ACSF2, ADH1B, AKAP1, AKAP7, AKR1C1, AKR1C2, AKR1C3, ANXA7, ARG1, ATP5F1C, BCHE, BDH1, BLVRA, C1QBP, CALB2, CCNA2, CCNB2, CDC123, CDC20, CNDP2, COBLL1, CPM, CRYZ,
CXCL13, DUSP4, EIF1AY, EML3, FASN, FMO3, G0S2, GALNT2, GAS1, GCDH, GHR, GRHPR, HEBP2, HNRNPA3, HSD17B10, IARS2, KDM5D, KIAA0485, KPNA2, LBR, LYPLA1, ME1, MGP, MPC2, MRPL12,
MRPL15, MRPL3, MRPS16, MTHFD1, MVP, NDUFS2, NECTIN3, NETO2, NR2F2, PAX5, PBK, PCK1, PDHB, PDHX, PEMT, PLA1A, PLAAT3, PNKP, POLR3E, PRDX2, PSME3, RBP4, RPA1, SCP2, SCRN1,
SDHB, SDHC, SIGMAR1, SLC1A1, SLC5A6, SPON1, ST6GAL1, STOML2, STUB1, TOP2A, TOX, TUBG1, UBE2C, UCHL1, ZBTB20, ZNF544

Set: BRD-K44432556_-666_ASC_24.0_h_10.0_um
